CPC014 SKB 24H-BRD-K22631935-10.0
Homo sapiens, Enrichr library LINCS L1000 Chem Pert

Set type: genes differentially expressed after treatment with a drug or compound
Resource: https://clue.io/

Up-regulated or higher (34):
AAGAB ADGRB3 ADRB2 AKR1C1 APOC4 APRT ARPP19 ATF7IP ATP5MJ ATP8A1 BABAM2 BLOC1S1 CASKIN2 CCL5 CDC14A CROCC DDR1 DENR DRAM1 EGOT EHMT1 EVA1B FOXG1 HRH3 IL27RA
KCNJ1 LSM14A NPBWR2 NTRK2 SBSPON TOR1AIP1 TSPAN4 UFM1 ZNF287

Down-regulated or lower (39):
- NR3C1 (nuclear receptor subfamily 3 group C member 1)
- MPP3 (MAGUK p55 scaffold protein 3)
- PSMD10 (proteasome 26S subunit, non-ATPase 10)
- NOX4 (NADPH oxidase 4)
- ADAP1 (ArfGAP with dual PH domains 1)
- ARHGAP19 (Rho GTPase activating protein 19)
- HNRNPH2 (heterogeneous nuclear ribonucleoprotein H2)
- HS3ST3A1 (heparan sulfate-glucosamine 3-sulfotransferase 3A1)
- HUS1 (HUS1 checkpoint clamp component)
- ATP2C1 (ATPase secretory pathway Ca2+ transporting 1)
- CCNB2 (cyclin B2)
- CDC14B (cell division cycle 14B)
- PCMT1 (protein-L-isoaspartate (D-aspartate) O-methyltransferase)
- HLA-DRA (major histocompatibility complex, class II, DR alpha)
- HUNK (hormonally up-regulated Neu-associated kinase)
- COPS7B (COP9 signalosome subunit 7B)
- XPNPEP1 (X-prolyl aminopeptidase 1)
- ABCC6 (ATP binding cassette subfamily C member 6)
- FAM149B1 (family with sequence similarity 149 member B1)
- ESR1 (estrogen receptor 1)
- COPS8 (COP9 signalosome subunit 8)
- MLNR (motilin receptor)
- BNIP3 (BCL2 interacting protein 3)
- NALF1 (NALCN channel auxiliary factor 1)
- MYCBP2 (MYC binding protein 2)
- APMAP (adipocyte plasma membrane associated protein)
- CUL9 (cullin 9)
- ABCC8 (ATP binding cassette subfamily C member 8)
- NSDHL (NAD(P) dependent 3-beta-hydroxysteroid dehydrogenase NSDHL)
- ENPP1 (ectonucleotide pyrophosphatase/phosphodiesterase 1)
- RREB1 (ras responsive element binding protein 1)
- FAM234B (family with sequence similarity 234 member B)
- CDT1 (chromatin licensing and DNA replication factor 1)
- OR2W1 (olfactory receptor family 2 subfamily W member 1)
- NQO2 (N-ribosyldihydronicotinamide:quinone dehydrogenase 2)
- ITSN1 (intersectin 1)
- MRM1 (mitochondrial rRNA methyltransferase 1)
- RPA1 (replication protein A1)
- MTCL1 (microtubule crosslinking factor 1)
